Organism: Mus musculus (genes given as human orthologs)
Source: Harmonizome dataset RummaGEO Gene Perturbation Signatures
Set type: gene perturbation
Association: gene-gene perturbation associations by differential expression of genes across RNA-seq samples from NCBI GEO
Measurement: gene expression by RNA-seq

Increased expression (1082):
MPND, C12orf57, MARCHF10, FTH1, HK1, ADAM7, SPATA21, MICOS10, BLOC1S1, FADS2, ZNF358, SNX8, TSC22D3, HIGD1A, SHISA5, CIRBP, TMEM205, AK8, GNG5, GARIN4, C4orf51, TMEM223, PTGR3, MRPL51, PTGS1,
FAM174A, PRPS1L1, TMEM179B, WFDC8, CH25H, GPNMB, POU6F1, C1QA, SMARCA1, HSPB9, AKAP19, TMEM239, C17orf67, TESK1, TNP2, DCN, CEP112, LGALS3, SMARCD3, LIMD2, CALML3, CYLC1, HOXD9, STK33, TMBIM4,
STPG3, NMI, KHK, FBXO44, PLAAT5, CES5A, C9orf50, CXCL12, UBXN6, ATG4A, TGM2, FAM89B, RD3, PRPS2, CCDC54, VASH2, GFUS, SRR, ANO1, UCP2, MED9, GGH, SPINK5, PRSS58, CREM,
C1orf141, RPS27A, FHL1, ST6GALNAC2, TBCEL, ARL13A, CTSS, TMC1, DTNB, TASP1, ABHD8, TEX35, SMAD6, LINC02610, DDX49, PKM, ADIPOR1, PPP1R11, UQCRH, TBATA, SDF4, C11orf97, C1orf122, TMEM270, RNF138,
GNG10, INAFM2, TULP2, ZNF771, SPATA31F3, IRAK1BP1, SCRT1, YIF1A, CMTM1, NDUFS8, MID1IP1, RPS25, MTURN, SCN1B, SPAG4, MORF4L1, EXOSC4, RSPH1, SLC25A35, KCNC4, NFKBIB, TCEAL1, PPP3R2, C8orf90, TTC29,
CD52, SLC22A14, PP2D1, ACTL7A, STAP2, M1AP, TEX54, ISG20, LRRC46, CXXC5, C6orf163, HDGFL1, C16orf90, POLDIP2, LARS2, GTF2A1L, PEX11B, MS4A5, PGAM2, MIEN1, ZNF475, FKBP8, FANK1, NBDY, LKAAEAR1,
TMEM258, CYB5A, UBL4B, SPINT3, TLCD1, SLC7A4, C8G, ZBBX, ADIG, DYNLRB2, ACRV1, SERPING1, HABP4, PROM2, FAM229B, CZIB, TMEM238L, RNASE12, MAF1, CAV2, NUCB2, HACD4, EFCAB5, CCDC200, SPMAP2,
SMIM23, SPMIP11, PRM3, COMT, TMIGD3, POU2AF3, SPATA19, NDUFA1, CLGN, SLC31A2, KCNK1, SYCE1, FXYD2, LRRC8C-DT, GNAS, ZNHIT2, GNMT, PSMB10, RNASE9, FLYWCH2, RANGRF, TSGA10IP, LDHC, WBP1, CCDC192,
VIM, SPINK2, CXorf65, AK1, TEX46, FBXO4, TSPAN6, IRAK1, ADISSP, DEFB115, C1QTNF4, PDK2, SHARPIN, LRRC9, ERI3, VAMP8, SLC2A5, PMP22, CMTM2, TGFBI, C2orf81, ZMYND15, MEA1, PPP3CA, HSD17B8,
ATP6V0E2, ADAM32, FNDC10, C10orf53, TIMM10B, PRSS54, SLCO6A1, IFT27, ATP5F1E, DYNLT2, TNFAIP2, ARPC1B, CYB561, CSTL1, C1orf56, CCM2, FSCN3, TBC1D21, GUK1, OAZ3, SLC25A1, NAPA, TSACC, TZMP1, ATRAID,
LDHA, SLC25A10, ANKRD60, ANXA1, RARRES2, NUDT18, HOXB6, GGN, ENTREP1, ZNF76, ALDOA, HMGB4, RIIAD1, RAB1B, MPC2, FTL, CYP19A1, ARC, CETN1, TMCO5A, IQCF3, MAP1LC3A, ARHGDIB, C6orf118, FAM229A,
TTC23L, ENTR1, PLPP6, NAPSA, ZCWPW2, RBP1, ITM2B, DNAJB14, ALDOC, HEBP2, GGNBP2, ACTL7B, DNALI1, CEP85, MORN5, CIMIP4, BPIFA3, ROPN1, ZDHHC19, TDRD6, SLC25A39, ANXA5, TSSK2, CLDN10, C8orf88,
SPMIP4, TCTA, FCER1G, UBE2N, RNASE11, RRAS, ACTL9, NRTN, QRICH2, IGFBP7, C1QB, SCP2D1, AKAP4, LCE6A, TMEM42, MVB12A, SOFU1, PTGDS, TAPBP, PAX8, ZNHIT1, TAGAP, JUND, SQOR, RAB28,
TMOD1, WARS1, PLAAT1, SMIM47, ALAD, TEN1, CLDN14, ERGIC1, COX8C, TMSB4X, CRISP1, SH3GLB1, RNF133, SQSTM1, GPR82, FXYD5, ZNF787, ARHGDIA, AGPAT3, LRRC63, SAYSD1, SDR39U1, SELENOW, ACSBG2, CIMAP1C,
RHOQ, CHMP1A, FAM76A, CAD, RAB4B, CCDC70, PFN3, ALKBH6, RNASEK, STMP1, CFAP119, CARD19, ACTR10, GLB1L2, PLA2G12A, SPATA24, CCDC196, CCER1, WNT3, RSPH6A, TSSK3, ASDURF, EFCAB3, AKR1A1, TSSK4,
NKAPL, FSCB, IGFBP4, SPATA20, YOD1, FHAD1, SRXN1, PLPP2, ZMYND10, GARIN5A, ZFAND4, CPNE5, ISCU, RNF44, DRC2, LAMTOR5, POM121L12, SERPINF1, NT5C1B, SPACA7, NBL1, DAD1, C12orf71, NELFE, GNG11,
NPC2, PSME2, FNDC8, BBLN, NOP53, TAF10, APOBEC3H, C8orf74, AKAP3, CIMIP2C, MMP7, TRIM35, SPNS2, TMEM134, CRISP2, CUEDC1, ISCA2, CIMIP1, SLC50A1, ZPBP2, RGS22, LRRC51, RETREG2, INSL6, TLCD4,
CRYBB1, DNAJB13, GPX5, CCDC175, TRABD, CABCOCO1, GCHFR, LGALS3BP, SHANK1, GNB2, TEX29, FAM50B, EFCAB9, DYNC2I1, KLC3, HSBP1, ATP6V1G3, SPATA6L, CCDC136, CSNK2A2IP, ANAPC13, INMT, TRAPPC6A, ROMO1, ARL2,
ASB9, BGN, CAPZA3, CIMIP3, IQCN, HOXD8, RPS19, LIPE, KIF2B, PI16, DEFB128, ATP1A4, OAZ1, ILF2, DEUP1, TPD52L1, FNDC11, ZDHHC1, DEFB124, TMCO2, CIMAP3, WDR83OS, FIS1, CCDC38, UBXN10,
B4GALNT1, MARCHF11, SERINC3, ARPC1A, GAMT, ADGRE5, USE1, TPPP2, TMEM218, IFT22, KIAA0930, EMP3, TYROBP, RPL9, SH3BGRL3, CFAP206, FADS3, PGP, EIF3F, LIPG, MCRIP1, EIF4H, DZIP1, FKBP1A, CCDC146,
SPATA18, FHL5, SELENOP, PSPH, ATOX1, BCL2L15, SIRT2, ERAP1, AQP11, PLCZ1, TUBA8, STK39, ELOB, CEP63, OST4, NSMF, IDNK, IDO1, GSTT4, SERF1B, SDHD, RNPEPL1, TPGS1, PSCA, LCN12,
GPR153, TTC24, PPP2R2B, PEBP1, RPS14, SUOX, ECM1, ODAM, RNF181, OGFOD2, ARF5, CD72, TM2D2, CIMIP2A, ATP6AP1, TCEA2, SPATA16, C16orf78, TTC7A, MFSD11, FAAP20, MAP2K2, CFAP43, RAMP1, RBM46,
ASB11, MORN3, PRSS37, ASL, ACLY, TMEM219, CCDC179, SPATA46, GORASP1, COXFA4L2, PHPT1, PTPA, GPX4, ZDHHC4, USP50, ACRBP, UQCRQ, DNAJB8, DOCK10, CIMAP1A, FUCA1, SNX17, CPA5, C10orf62, SYN2,
NADK2, MBD2, TPI1, SEC61G, PRDX5, MTCH1, TMEM176A, TNFRSF21, PAXX, CCDC13, NICOL1, FLYWCH1, H2AC19, OVOL2, ANAPC11, GOSR2, TMSB15A, TP53TG5, HOXB7, GAPDHS, TMEM222, RNF139, RNF151, NDUFA7, SLC25A29,
GDE1, EPPIN, CABYR, TMEM147, RP9, CHRAC1, CLBA1, COG8, C17orf107, SPEM2, SPATC1L, NT5M, SPATA32, LYPD4, APOD, LRG1, FAU, PINK1, CCNI, S100A4, UBL5, ACSL1, CLPTM1L, NR2F6, ADAMTSL4-AS2,
SPATA3, ROPN1L, TEKT4, PGBDF, CD47, CHD9, C11orf71, NUCB1, RCBTB2, PSMB6, SPMIP9, SNRPD2, ATP6V1F, VMAC, GABARAP, STARD5, AEBP1, FAM234B, SLFNL1, LITAFD, NDUFAF3, TNP1, WNT4, STUB1, ARFGAP3,
LMAN2, NUDT16, WFDC9, PCOLCE, ATP8B3, CLDN8, RAB11B, SLC37A4, TRAPPC2L, CBY2, ATOH8, USP2, PNKD, HAGH, VWA3B, ALDH3B1, DDOST, SPMIP2, LINC02268, REEP6, PPP1R36, IZUMO2, REX1BD, EGR2, ODF4,
RCN3, S100A1, LEKR1, CHRNE, PDCL2, AMZ2, TEX44, UBE2F, CCL27, MDH1, NUDT19, CYSTM1, TMDD1, TMEM160, MACROD1, SLC25A47, LRRC18, TSPO, PF4, C20orf141, DTX3, FXYD3, CCDC188, TSKS, LRRC57,
GABARAPL1, UBE2R2, ESPN, SLC22A16, CGRRF1, POLD4, UBE2G2, ERICH2, HSPA1L, H1-7, ATP5MC1, MGST1, ATXN7L3B, TMEM210, SPINK13, CLEC3B, TMA7, FAM149A, SNX6, RPL37A, EDDM3B, SH3GL3, TRIM17, TLE5, STARD6,
WDR38, CAMK2N1, NUPR2, DUSP28, CAVIN3, BCKDHA, DNAI1, CEP295NL, ASRGL1, LRRC27, ODF1, CUEDC2, TIMP2, CNP, TTBK2, TMEM89, EXOSC5, SIAE, STPG4, SPATC1, SPTSSA, ALLC, CPQ, NFIC, TMEM238,
MS4A14, ETNK2, RPL41, SPMIP6, HERPUD1, FABP12, P3R3URF, CFAP69, C3orf22, IZUMO4, COL3A1, KCNIP3, TMEM50A, HDAC11, SAMD4A, TEX38, SOD1, DTNBP1, MORN2, C20orf144, MIF4GD, SCAPER, TMEM141, TMED3, TSPAN3,
SARAF, B2M, TRAPPC1, ZCCHC24, PRSS23, MBD3, NEURL1, ACR, GPAT4, LCN9, MLF1, CATSPERZ, BSPRY, IP6K1, CLU, TMEM234, SERP1, SMIM5, BPI, H2AP, LRRC71, RABAC1, NCBP2AS2, SPATA33, CIB1,
SNN, COPE, VPS37C, IFI27L2, DPM2, FMO3, CYGB, PGAP2, CFAP144, PRR30, SPMIP5, DUSP15, AIF1, PENK, UBQLNL, ZNF629, CUX1, HOXA4, LDHAL6B, CDRT4, COX7A2, OXCT2, DNAJB2, GPS2, ARL9,
ARMC12, CHCHD2, PROM1, G6PC3, ITM2C, CA2, GAS1, SPACA1, LCN2, MS4A13, S100A16, COX14, NOP10, ABHD17A, CHL1, LDHD, ID3, GSTT1, C1QC, GATD1, TMEM53, PFDN5, CHCHD7, CCND2, GPX1,
VKORC1, SELENOM, PRM2, CATSPER2, RSPH9, PABIR3, ANKRD9, DNAJC4, SLC39A13, RNF166, CPNE8-AS1, PRKCD, DPEP1, PAIP2, TMEM176B, PIH1D1, LY6E, CRAT, IZUMO3, TTLL10, WBP2NL, TCP11, LY6G5C, DRC8, MUSTN1,
CST8, TECR, RPL18A, HDGFL3, BAG1, DEFB113, TXNDC8, RBM24, SPA17, DNAJB7, SMIM8, RARRES1, GSG1, MARCHF2, XRRA1, SDF2L1, PSMB8, NTPCR, SMIM1, CLDN3, ACTG2, SPAG17, RNF128, DALRD3, CFAP126,
TEX22, CUZD1, ENKUR, RNASE4, SPACA9, HTRA3, PRM1, CCDC178, CHCHD6, SPPL2C, C3orf38, HOPX, UBXN11, AK3, PAQR5, TMEM269, HYPK, TREX1, SPATA4, SPINK8, PACRG, C21orf140, PHLPP1, HAGHL, AP2S1,
ATP1B3, CPT1B, CD302, CFAP418, ACYP1, RIDA, NDN, LRRC43, WBP2, SAXO4, NAGLU, TMEM247, TEX53, CD248, MXI1, FMO2, ZNRF1, VSIG1, NUDT16L1, LELP1, CORO2A, MFAP3L, SPCS1, SPINK14, SELENOV,
DGAT2, COL1A2, MCAT, HCFC1R1, EID3, ENTPD2, MICOS13, PARD6A, TUSC2, GAS2L1, CLDN23, LAMTOR1, MPI, TSNAXIP1, EGLN2, CBX6, SPEM3, ARSA, PMFBP1, COPS9, NDUFA2, MAP2K5-DT, MEIG1, NUDT9, CCDC91,
TYSND1, TEX13A, CFAP68, MRPS11, PIGQ, ACBD6, DAND5, ERGIC3, MGLL, SATL1, RBX1, NAA80, ACBD7, CBR3, SYNGR4, YIF1B, SMCP, SMIM24, SPEM1, KLHL10, RNASEH2A, PGAP3, TMED4, CWH43, OGN,
HDHD3, LPIN1, CCDC152, CRYBA4, SMIM10L2A, SACK1E, PNMT, LTBR, ARMH1, BCL2L14, CACFD1, RPLP0, AKTIP, PROCA1, SERPINE2, UBE2J1, NAT9, MED16, C4orf36, CYLC2, TEKT1, MPV17L2, MGP, CABS1, COX7A2L,
HPGD, CRYL1, MIGA1, CCDC185, FAM110A, PPT1, SMPX, AHI1, MESP1, ACTRT2, CCDC159, ZNRF4, SMIM10L1, COMP, ARLN, CST11, OXR1, POM121L2, RNH1, IRGC, BRI3BP, NAA60, ISCA1, S100A6, SPMIP10,
PKIG, LTF, GARIN2, CRIP1, SMDT1, CTSF, PDZK1, DRAP1, NRGN, KHDRBS3, ASB17, PAQR9, DNAAF1, PEX39, TMEM276, IGFBP6, SLC48A1, SLC26A1, FAM187B, FAM24A, PGLS, CTBP1, METTL23, C15orf61, SPACA4,
TMEM64, FBXW5, PNPLA2, ATP6V1G1, AKR7A2, DNASE1L2, GARIN1A

Decreased expression (586):
AADACL3, AANAT, ABCA12, ABCB7, ABCG4, ABTB3, ACER1, ACP7, ACSM4, ACSM5, ACTN1, ADAMTS18, ADAMTS7, ADCY4, ADCYAP1, ADGRG4, ADPRHL1, ADRB3, AFM, AGGF1, AGO2, AIRE, ALDH1L2, ALOX12B, ALOXE3,
ANKRD1, ANKRD34C, ANLN, AOC3, APOA5, APOM, ARHGAP22, ARID3C, ASAP2, ASGR2, ASIC3, ASIC4, ASPRV1, ASTN1, ATM, ATP13A3, ATP1B2, ATP2A1, ATP6V0A4, B3GALT1, BAAT, BAIAP2L2, BARHL1, BCAN, BDP1,
BECN2, BIRC6, BLM, BPIFB1, BRCA1, BRIP1, BSX, BTN1A1, BTN2A2, BUB1B, C2orf80, C4orf54, C5, C8orf34, CA10, CABP2, CACNB3, CACNG6, CALCOCO2, CALHM4, CANT1, CARMIL3, CBLN4, CCDC170, CCDC68,
CD276, CDH15, CDH8, CDK1, CDX2, CEL, CELSR3, CEND1, CENPA, CENPE, CES4A, CGN, CHAD, CHST5, CIROZ, CKAP2, CKAP5, CLCA1, CLCA2, CLDN18, CLDN20, CLDN6, CLSTN3, CLTC, CNPY1,
CNTN3, COL11A2, COL9A2, COLEC10, CPB1, CPNE6, CREB3L3, CROCC, CTHRC1, CTNND1, CTRL, CYP17A1, CYP27B1, DDI2, DENND2C, DEPDC1, DGKK, DHX9, DLGAP5, DLX1, DMGDH, DMTF1, DNAJC13, DOCK1, DPPA2,
DPPA3, DPPA4, DPPA5, DRD3, DSC2, DSCC1, DST, DUOX2, DUSP26, DUSP9, DYSF, E2F7, EFNB2, ELAPOR2, ENTPD3, EOMES, EPB42, ERBB4, EREG, ERFE, ESRRB, EVA1A, EVX2, EXOC4, F12,
FANCB, FANCI, FAT1, FBXO15, FBXO48, FEZF1, FGF3, FGF4, FJX1, FMNL2, FMR1, FOXD3, FOXF1, FOXN1, FOXN4, FREM2, FRMPD1, FRS2, FSBP, FZR1, GABPB2, GABRB3, GALP, GALR1, GALR2,
GAS2L2, GAS2L3, GATA4, GC, GCKR, GDNF, GFAP, GGT6, GHSR, GIMD1, GJA10, GJD4, GLRA3, GNAT2, GNAT3, GNB1L, GNPTAB, GPER1, GPR152, GPR158, GPR161, GPR17, GPR21, GPR22, GPR75,
GPR84, GPRIN1, GREB1L, GRHL3, GRID2IP, GRIN2C, GRIN3A, GRM8, GRXCR2, GTF3C1, GUCA1B, GZMM, H3C1, H3C13, HCN2, HELLS, HKDC1, HMGA2, HMGB2, HMMR, HMX2, HNF1A, HNF4A, HNRNPA1, HNRNPA3,
HPX, HRNR, HS3ST5, HSD17B1, HSD17B6, HSPH1, HTR3A, HTR5A, HUWE1, HYAL4, IFNK, IGDCC3, IGF2BP1, IGF2BP2, IGF2R, IGFBPL1, IGSF9B, IL12B, IL1RAPL1, IL20, IL24, IL40, IQGAP3, IRX3, IRX4,
ISM2, ITGB1BP2, ITGB6, JARID2, KAT6B, KBTBD13, KCNJ10, KCNJ13, KCNJ14, KCNK6, KCNRG, KCNT1, KHDC3L, KHSRP, KIAA1217, KIDINS220, KIF11, KIF20A, KIF23, KIF4A, KIF5A, KLF5, KLF8, KLHL30, KPNB1,
KRT26, KRT27, KRT72, L1TD1, LAMA5, LAMB1, LHCGR, LHFPL3, LHFPL5, LIN28A, LMAN1L, LMNB1, LMOD3, LMX1B, LRBA, LRIT2, LRIT3, LRR1, LRRC15, LRRTM2, LRRTM4, MAB21L2, MAB21L3, MAGEE2, MATN1,
MBNL3, MCM10, MCM2, MCM6, MDFI, MDN1, MED12L, MELK, MEOX2, MFN1, MGA, MIXL1, MPG, MPL, MSH6, MTCL1, MTF2, MTUS1, MUC2, MUC5B, MUCL3, MYBL2, MYBPC1, MYBPHL, MYCN,
MYEF2, MYH2, MYH3, MYL3, MYLK2, NABP1, NALF1, NCAPD2, NDC80, NETO2, NEUROD1, NFASC, NLGN3, NLRP12, NLRP6, NODAL, NOP58, NOPCHAP1, NOS2, NPC1L1, NPSR1, NR1I2, NR2E3, NR5A2, NRK,
NT5C1A, NTNG1, NYAP1, OCM, OLFM4, OOEP, OPN1SW, OR10W1, OR13D1, OR14J1, OR2C1, OR2K2, OR51E2, OR51F1, OR51I2, OR5A1, OR5AU1, OR6P1, OR9A4, OTC, OTOA, OTX1, OTX2, P2RY4, PA2G4,
PABPC4, PADI1, PAG1, PAH, PANK3, PAX3, PCDH18, PCDHA6, PCDHA7, PCDHGA11, PCK1, PCSK6, PCSK9, PDE6B, PDHX, PERM1, PIF1, PIGN, PIGW, PITX1, PLA2G4B, PLA2G4F, PLEKHG7, PLG, PLPPR5,
PLXNA3, PNLIP, PNPLA5, POF1B, POLQ, POLR2B, POU4F2, POU5F1, PPEF2, PPP1R3G, PPP6R3, PRC1, PRDM10, PRDM12, PRDM13, PRR12, PRR36, PRRC2C, PSORS1C2, PSRC1, PTCRA, PTPN3, RACGAP1, RAD21, RAD51,
RAD54L2, RAG2, RANBP2, RAPH1, RIMBP2, RNF224, RPL3, RREB1, RRM2, RTBDN, RTL9, RTP2, RXFP3, RYR2, RYR3, SACK1B, SALL1, SALL4, SATB2, SBK2, SBK3, SBSPON, SCN3A, SCN5A, SCNN1B,
SCUBE1, SEMA3D, SEMA4F, SFPQ, SGO1, SHISA9, SIAH3, SIM2, SLC10A4, SLC16A8, SLC17A4, SLC19A3, SLC23A3, SLC24A2, SLC26A5, SLC27A6, SLC2A7, SLC32A1, SLC35F3, SLC38A3, SLC4A3, SLC5A1, SLC5A11, SLC5A12, SLC5A4,
SLC5A5, SLCO1B3, SMARCAD1, SMC1A, SNAP91, SNCB, SNRPA, SOX15, SOX2, SPC25, SPTAN1, SRARP, SRCAP, SRL, SRPX2, SSTR2, STAG2, STON2, STX1A, STYXL2, SYDE2, SYN1, SYNCRIP, SYNPR, SYT2,
SYT6, TAF1, TAF15, TAF1D, TARBP1, TAS1R2, TASOR, TBX20, TBX6, TEAD4, TECTB, TERT, TET1, TFAP2C, TFAP2D, TGM4, TGM7, THBS4, TIE1, TJP1, TK1, TLE4, TMC2, TMEM132D, TMEM145,
TMEM196, TMEM25, TMEM266, TMEM41B, TMEM52B, TMIGD1, TMPRSS5, TMTC3, TNN, TNNI3K, TNRC18, TOMT, TOPBP1, TPR, TPX2, TRAM1L1, TRHR, TRIM31, TRIM40, TRIM50, TRPA1, TRPC3, TRPC5, TRPM7, TRPV3,
TYRO3, U2SURP, UBR3, ULBP1, USP24, USP48, UTP20, UTP6, UTRN, VCL, VGLL1, VPS13C, VSIG2, VSX1, VSX2, WDHD1, WDR76, WIF1, WNK2, WNK3, WNT16, WSB1, WSCD2, XYLB, YPEL2,
YWHAG, YY2, ZC3H12A, ZIC2, ZIC4, ZNF454, ZNF7, ZNF804B, ZP3, ZSCAN25, ZYG11A

Gene list: GSE183994_1_v_0_scml2_mouse
ctrl f1 rna age weeks day icsi insemination wt backgtound strain b6 vs scml2 ko icsi sperm / spermatozoa age 8 12 weeks /generation background strain (RummaGEO, )
Study: GSE183994
Link: https://rummageo.com/term-search?q=GSE183994
